# CPC013 A375 6H-st4070169-10.0

Organism: Homo sapiens
Source: Enrichr library LINCS L1000 Chem Pert
Set type: genes differentially expressed after treatment with a drug or compound
Resource: https://clue.io/

Up-regulated or higher (33):
- ALDH1L1 (aldehyde dehydrogenase 1 family member L1)
- ALDOB (aldolase, fructose-bisphosphate B)
- AMZ2 (archaelysin family metallopeptidase 2)
- APOE (apolipoprotein E)
- BTF3P11 (basic transcription factor 3 pseudogene 11)
- C2CD5 (C2 calcium dependent domain containing 5)
- CCNB1 (cyclin B1)
- CD81 (CD81 molecule)
- CDHR1 (cadherin related family member 1)
- CEBPD (CCAAT enhancer binding protein delta)
- CEP97 (centrosomal protein 97)
- CLN3 (CLN3 lysosomal/endosomal transmembrane protein, battenin)
- CNMD (chondromodulin)
- CTF1 (cardiotrophin 1)
- DMAC2L (distal membrane arm assembly component 2 like)
- DTL (denticleless E3 ubiquitin protein ligase adapter)
- DYNC1LI1 (dynein cytoplasmic 1 light intermediate chain 1)
- EP300 (EP300 lysine acetyltransferase)
- EPS15 (epidermal growth factor receptor pathway substrate 15)
- ERGIC3 (ERGIC and golgi 3)
- ERLIN1 (ER lipid raft associated 1)
- ESR1 (estrogen receptor 1)
- HSD17B11 (hydroxysteroid 17-beta dehydrogenase 11)
- HTRA1 (HtrA serine peptidase 1)
- NOL3 (nucleolar protein 3)
- NR0B1 (nuclear receptor subfamily 0 group B member 1)
- NR0B2 (nuclear receptor subfamily 0 group B member 2)
- PMM2 (phosphomannomutase 2)
- PTK2B (protein tyrosine kinase 2 beta)
- RASGRF1 (Ras protein specific guanine nucleotide releasing factor 1)
- RPA2 (replication protein A2)
- SYNGR3 (synaptogyrin 3)
- TMEM258 (transmembrane protein 258)

Down-regulated or lower (55):
- TMEM230 (transmembrane protein 230)
- CDKN2D (cyclin dependent kinase inhibitor 2D)
- CAPG (capping actin protein, gelsolin like)
- NUP188 (nucleoporin 188)
- G3BP1 (G3BP stress granule assembly factor 1)
- CAPN10 (calpain 10)
- BTD (biotinidase)
- TAF6 (TATA-box binding protein associated factor 6)
- CDC14B (cell division cycle 14B)
- EYA2 (EYA transcriptional coactivator and phosphatase 2)
- DPF2 (double PHD fingers 2)
- ALMS1 (ALMS1 centrosome and basal body associated protein)
- REEP4 (receptor accessory protein 4)
- ANGPT2 (angiopoietin 2)
- APMAP (adipocyte plasma membrane associated protein)
- DPM3 (dolichyl-phosphate mannosyltransferase subunit 3, regulatory)
- NALF2 (NALCN channel auxiliary factor 2)
- ZNHIT3 (zinc finger HIT-type containing 3)
- ID4 (inhibitor of DNA binding 4)
- COPS7B (COP9 signalosome subunit 7B)
- CCDC33 (coiled-coil domain containing 33)
- ALDH4A1 (aldehyde dehydrogenase 4 family member A1)
- CNOT4 (CCR4-NOT transcription complex subunit 4)
- ZNF79 (zinc finger protein 79)
- ZNHIT2 (zinc finger HIT-type containing 2)
- ZNF783 (zinc finger protein 783)
- IPO7 (importin 7)
- HLA-DRA (major histocompatibility complex, class II, DR alpha)
- ZNHIT6 (zinc finger HIT-type containing 6)
- CCL5 (C-C motif chemokine ligand 5)
- GATA3 (GATA binding protein 3)
- AGK (acylglycerol kinase)
- ADCY9 (adenylate cyclase 9)
- ATN1 (atrophin 1)
- AKR1C1 (aldo-keto reductase family 1 member C1)
- NPEPL1 (aminopeptidase like 1)
- GCLC (glutamate-cysteine ligase catalytic subunit)
- DNTTIP2 (deoxynucleotidyltransferase terminal interacting protein 2)
- DDR2 (discoidin domain receptor tyrosine kinase 2)
- EIF4B (eukaryotic translation initiation factor 4B)
- POP4 (POP4 ribonuclease P/MRP subunit)
- OXA1L (OXA1L mitochondrial inner membrane insertase)
- ENPP1 (ectonucleotide pyrophosphatase/phosphodiesterase 1)
- TEAD3 (TEA domain transcription factor 3)
- NPAS2 (neuronal PAS domain protein 2)
- ETAA1 (ETAA1 activator of ATR kinase)
- AOX1 (aldehyde oxidase 1)
- CLCA2 (chloride channel accessory 2)
- EHMT1 (euchromatic histone lysine methyltransferase 1)
- ENDOU (endonuclease, poly(U) specific)
- RETREG2 (reticulophagy regulator family member 2)
- EBP (EBP cholestenol delta-isomerase)
- ATXN1 (ataxin 1)
- AAK1 (AP2 associated kinase 1)
- STAMBP (STAM binding protein)
